Organism: Homo sapiens
Source: Enrichr library LINCS L1000 Chem Pert
Set type: genes differentially expressed after treatment with a drug or compound
Resource: https://clue.io/

Up-regulated or higher (27):
CENPC, HBB, TBC1D1, CLCN7, RFPL2, RITA1, PPP1R14B, JPT2, ATP1B2, DSG2, PKP3, POLD4, CRYZ, KLHL21, CETN1, CRISP1, IQGAP1, KCNK1, SLC3A2, SYNGR3, SLC30A10, CHD8, EML3, ITSN2, DTL,
QKI, LMO4

Down-regulated or lower (36):
GTF2E2, CCL5, ADSL, PRKACA, ATP2B4, CIAO3, ME2, CNOT4, NCK2, HEMK1, CHMP6, CAPN2, ACKR1, GPX1, TSPAN4, GNA11, FTCD, ATP2B2, ATP6V1D, FOLH1, SMNDC1, CETN3, GUCY1A2, ARID5B, GABRR2,
CDC25A, GABRG2, NRIP3, PSMG1, CTTN, GZMK, EHMT1, ZYX, DKC1, TOR1A, SKIC2

Gene list: CPC001 VCAP 24H-geldanamycin-10.0
